Organism: Homo sapiens
Source: Harmonizome dataset Carcinogenome Chemical Perturbation Carcinogenicity Signatures
Set type: small molecule perturbation
Association: gene-small molecule perturbation associations by differential expression of gene following small molecule perturbation
Measurement: gene expression by L1000 assay

Increased expression (22):
- WIF1 (Wnt inhibitory factor 1)
- PRKCQ (protein kinase C theta)
- USP7 (ubiquitin specific peptidase 7)
- PCK2 (phosphoenolpyruvate carboxykinase 2, mitochondrial)
- CCP110 (centriolar coiled-coil protein 110)
- KRT20 (keratin 20)
- ANO10 (anoctamin 10)
- GPA33 (glycoprotein A33)
- KATNA1 (katanin catalytic subunit A1)
- MOK (MOK protein kinase)
- FABP1 (fatty acid binding protein 1)
- CDX2 (caudal type homeobox 2)
- NPY5R (neuropeptide Y receptor Y5)
- SMARCAL1 (SNF2 related chromatin remodeling annealing helicase 1)
- PPM1D (protein phosphatase, Mg2+/Mn2+ dependent 1D)
- RPS19 (ribosomal protein S19)
- SPG21 (SPG21 abhydrolase domain containing, maspardin)
- SCNN1B (sodium channel epithelial 1 subunit beta)
- UGT2B17 (UDP glucuronosyltransferase family 2 member B17)
- CHP2 (calcineurin like EF-hand protein 2)
- CTNNB1 (catenin beta 1)
- SLC26A3 (solute carrier family 26 member 3)

Decreased expression (18):
- SNX7 (sorting nexin 7)
- PSMD10 (proteasome 26S subunit, non-ATPase 10)
- HSPA1A (heat shock protein family A (Hsp70) member 1A)
- KRT14 (keratin 14)
- KRT7 (keratin 7)
- OXA1L (OXA1L mitochondrial inner membrane insertase)
- TM9SF3 (transmembrane 9 superfamily member 3)
- YTHDF1 (YTH N6-methyladenosine RNA binding protein F1)
- IGFBP7 (insulin like growth factor binding protein 7)
- PDLIM1 (PDZ and LIM domain 1)
- TNFSF10 (TNF superfamily member 10)
- KLHDC2 (kelch domain containing 2)
- ATG4A (autophagy related 4A cysteine peptidase)
- TARBP1 (tRNA guanosine 2 -O-methyltransferase TARBP1)
- APEX1 (apurinic/apyrimidinic endodeoxyribonuclease 1)
- SERTAD2 (SERTA domain containing 2)
- ARAF (A-Raf proto-oncogene, serine/threonine kinase)
- IER2 (immediate early response 2)

Set: CRCGN015_MCF10A_48H:O03
UnTrt perturbation at 48 h in MCF10A (Carcinogenome)
